Organism: Rattus norvegicus
Source: Enrichr library Disease Perturbations from GEO
Set type: genes differentially expressed in disease samples or models against controls
Resource: http://www.ncbi.nlm.nih.gov/geo/

Up-regulated or higher (230):
Abca1, Acbd5, Acsl4, Actn3, Adamts15, Adamts4, Adcyap1, Aff4, Alox15, Ank2, Ankrd1, Ap1ar, Apoh, Arg1, Arhgap42, Arid4b, Atf3, Atosa, Cacna2d1, Calb1, Casr, Cbln2, Cc2d2a, Cck, Cd52,
Chd6, Ckm, Cldn4, Clec7a, Cmtm2a, Cnot7, Coq8b, Cpne9, Crppa, Cryba2, Csf1, Cyp2s1, Cyp4b1, Dars1, Dgkq, Dhfr, Dhx9, Drd2, Dsp, Ecel1, Edem2, Eif1a, Eif2s3y, Elmod1, Ephx2,
Fbrsl1, Fbxo11, Fbxo30, Fcgbp, Fcgr2b, Fcgr3a, Fcrl2, Flrt3, Fmr1, Fn3krp, Foxn2, Fzd8, Gabra5, Gadd45a, Gatad2b, Gch1, Gdap1, Gfap, Gfra1, Gorab, Gpam, Gpm6a, Gsap, Gzmb, Hamp,
Hemgn, Hnrnpll, Hpd, Hspa2, Il13ra1, Il24, Il4r, Il6, Il7r, Ilf3, Iqce, Irak3, Itga1, Kin, Krt19, Lce1f, Card11, LOC100363606, Zfp51, LOC100911285, LOC100912222, Bivm, LOC102550394, LOC103694174, Tcim,
LOC687994, LOC688090, Haus2, Lrrc58, Lrrc8b, Ltbp1, Lypla1, Maoa, Map2, Mcm5, Mdm4, Mettl14, Mex3b, Mia3, Mief1, Mmp16, Mmp3, Ms4a6a, Mtus2, Myc, Myh2, Myl1, Myl11, Myt1, Nabp1,
Negr1, Nfil3, Nkain3, Nlgn1, Nts, Nufip2, Pcdhb19, Pdcl3, Pde6b, Pgpep1, Pkib, Plagl1, Plat, Plk4, Plscr2, Pmfbp1, Ppp1cb, Ppp2r3a, Ptn, Ptpn5, Ptprh, Ptpro, Pvr, Rab31, Rab33a,
Rad51, Rasd1, Rasgrp1, Reg3b, Rev3l, Larp4-ps1, Misp3, C10h17orf75, Rgma, Rhoq, Rims2, Rnasel, Rnf115, Ro60, Rps6ka3, Rps6ka5, Rrad, RT1-A3, RT1-CE12, RT1-T24-4, Sbno2, Scn3a, Scn9a, Sdc1, Selenof,
Sema3c, Serinc1, Serinc2, Serinc5, Serpina1, Serpina3n, Serpinb2, Sh3yl1, Simc1, Sla, Slc10a4, Slc14a1, Slc25a16, Slc2a3, Slc30a7, Slc22a18, Smagp, Socs6, Sostdc1, Sox11, Spidr, Sprr1a, Stac2, Stard13, Steap4,
Stmn4, Strbp, Stx1a, Stx2, Sumf1, Syne3, Syt1, Tafa4, Tasor, Tceal1, Tesk2, Tgm1, Tmed5, Tnik, Tnnc2, Tnni2, Tob1, Trpm7, Tslp, Ttc8, Ubn1, Ucn, Vgf, Vwa3a, Wdr81,
Xdh, Xiap, Zbtb5, Zfp667, Zfyve16

Down-regulated or lower (370):
Aamdc, Abi3, Ablim2, Abra, Acta2, Actg2, Actn2, Adgrb2, Adgre5, Adra2c, Adss1, Afg2a, Agpat2, Aldh1a2, Aldh1l1, Alpk3, Ampd1, Angptl1, Angptl4, Ankrd23, Anxa8, Apba3, Apobec2, Arhgdib, Arl16,
Asb2, Asb5, Asgr2, Asph, Aspn, Atg10, B3gat2, Bambi, Basp1, Bglap, Bhlhe40, Bloc1s6, Boc, Bod1l1, Bst2, Bub1, C5ar1, Ca3, Cacna1s, Cacng1, Cacng2, Camp, Capn10, Capn6, Casq1,
Cav3, Ccdc159, Ccdc181, Ccdc51, Ccl21, Ccn1, Ccn3, Ccna2, Ccnb2, Ccnjl, Cd1d1, Cdk1, Cdkn1c, Cdt1, Cdv3, Cela1, Cenpe, Cfap100, Cfap184, Cfd, Chst2, Ckmt2, Cks2, Clec11a, Clec14a,
Cmya5, Cnbd2, Cntn6, Col6a2, Col8a1, Coro6, Cox6a2, Cox8b, Cpt1b, Cpxm1, Csdc2, Csn1s1, Csrp2, Csrp3, Ctsk, Cxcl13, Cystm1, Dbp, Dcdc2a, DDIT4L2, Ddx52, Defa5, Depdc1b, Des, Dhrs7c,
Dlgap3, Dlx3, Dmpk, Dnajc21, Dnajc22, Dok1, Dpt, Emid1, Eng, Eno3, F5, Fabp3, Fabp4, Fance, Fcho1, Fcmr, Fer, Fgd4, Fgf18, Fitm1, Fmod, Fndc1, Fndc5, Folr2, Frk,
G0s2, Galnt18, Gimap4, Gmfg, Gpn2, Gpx3, Grhpr, Grtp1, Hhipl1, Hjv, Hoxb6, Hpdl, Hpse, Hrc, Hrg, Hspb3, Hspb6, Hspb7, Id2, Ifi44l, Igf1, Igfbp5, Igh-6, Il13ra2, Irf7,
Isg15, Itgb1bp2, Itgb3, Jmjd8, Jph2, Jsrp1, Kazald1, Kcnip3, Klhl14, Klhl31, Klhl41, Ky, Lbp, Lbr, Lcat, Lcn2, Ldb3, Lgals9, Lime1, Lin7b, Lmcd1, Lmod2, LOC100359980, LOC102551114, LOC100366216,
LOC100909539, Lypd8l1, LOC366772, Depp1, LOC102546594, LOC683399, C5h8orf88, Smim13, Ube2r2l2, Loxl1, Lpcat4, Lrrc20, Lrrc61, Ly6g6e, Mb, Mboat1, Mcpt8l2, Mecr, Med22, Med8, Mefv, Mettl25b, Mfap4, Ifgga2l1, Mknk1,
Mlf1, Mlh1, Mmp13, Mss51, Mtrf1, Mustn1, Mx1, Mybpc1, Mybpc2, Myh1, Myh3, Myh6, Myh7, Myl2, Myl3, Myl4, Mylk2, Myom1, Myot, Myoz1, Myoz2, Mypn, Nacc1, Nacc2, Neb,
Nenf, Nexn, Nfe2, Nkd2, Nppa, Nr1d1, Nrap, Nuf2, Oas1a, Oas1i, Ogfrl1, Pard6b, Pclaf, Pctp, Pdk4, Pdlim2, Pdlim3, Pecam1, Pemt, Perm1, Pf4, Pgam2, Pgm5, Phlda1, Phldb2,
Plac8, Plvap, Pola2, Pomgnt2, Postn, Ppp1r14a, Ppp1r3a, Prc1, Prorsd1, Prss35, Np4, Psmb8, Ptcd2, Ptpn6, Pttg1, Pvalb, Pycard, Pygm, Rab13, Rab3c, Rab3ip, Rasgrp2, Rasgrp3, Rasl11b, Ratnp-3b,
Rbm24, Rbp1, Rcor2, Rem2, Renbp, Rftn1, C8h3orf18, C1h11orf24, RGD1564318, Rhov, Ribc1, Rlbp1, Rnase4, Rph3a, Rpl3l, Rpp14, Rragd, RT1-S3, RT1-T24-3, Rtp4, Ryr1, S100a13, S100a3, S100a8, S100a9,
Scrg1, Sema4g, Sfrp4, Sh3bgr, Sirt6, Slamf9, Slc13a4, Slc40a1, Slc47a1, Slc51a, Slc7a8, Slco1c1, Slfn3, Slfn2, Slpi, Slx9, Smpd2, Smpx, Smtnl1, Sox18, Spata9, Spire2, Spry1, Srpx2, St8sia1,
St8sia5, Stac3, Stbd1, Stfa2l3, Ston2, Sypl2, Tap2, Tbx15, Tc2n, Tcap, Tcea3, Tceal6, Tdo2, Tex15, Tgif2, Thoc7, Tmc4, Tmem119, Tmem138, Tmem182, Tmod4, Tnn, Tnnc1, Tnni1, Tnnt1,
Top2a, Tpm2, Trdn, Treml1, Trim54, Trim63, Trim72, Tst, Ttn, Ttr, Txlnb, Ube2w, Usp18, Vegfc, Vip, Vps13c, Vps52, Wwp2, Zbtb45, Zfp524

Gene set: Neurological pain disorder C0423704 rat GSE15041 sample 356
Study: GSE15041
